Tofacitinib (citrate)_A549
Homo sapiens, Harmonizome dataset Tahoe Therapeutics Tahoe 100M Perturbation Atlas

Tofacitinib (citrate) perturbation in A549 cell line (Tahoe Therapeutics)

Set type: drug perturbation
Association: gene-drug perturbation associations by differential expression of gene following drug perturbation
Measurement: gene expression by RNA-seq

Increased expression (100):
FTH1, AKAP12, IGFBP3, VIM, THSD4, CRIM1, EGFR, UACA, AHNAK, GRB10, SHANK2, PITPNC1, AKAP13, KCNMA1, SLC35F3, DOCK5, PABPC1, ANXA2, AHNAK2, ZSWIM6, PDLIM5, SIPA1L3, EEF2, ANKRD11, PPP1R15A,
TNS1, LMO7, SRRM2, BTG1, PLEC, EFNA5, HMGA2, SMYD3, P4HB, GPRC5A, HIVEP2, EPAS1, CCDC88A, SAMD4A, RHCG, MACF1, ARIH1, NPAS2, TBC1D8, USP47, MAML3, INTS6, PTPRF, VEGFA, HSP90B1,
AKAP9, ZCCHC7, ST6GAL2, GOLGB1, C1D, LIMCH1, LTBP4, LAMC2, HERC4, SRGAP1, BPTF, RERE, KANK1, ABL2, CEMIP, MLPH, MCL1, PRKCA, RHOA, CD44, LRRFIP1, CUX1, RFFL, JMJD1C, FRMD6,
CDH4, BMP6, KIRREL3, TANC2, MYO1D, AGO2, UBASH3B, ABR, MAP4K4, ALCAM, IQGAP1, FLNA, GNB1, EZR, BHLHE40, CAVIN1, GFPT1, BACE2, EIF3A, PACS1, VMP1, ERN1, MICAL2, MSI2, ASAP2

Decreased expression (100):
- SERPINE1 (serpin family E member 1)
- STAT1 (signal transducer and activator of transcription 1)
- PDE4D (phosphodiesterase 4D)
- KYNU (kynureninase)
- ARHGAP26 (Rho GTPase activating protein 26)
- SMAD3 (SMAD family member 3)
- CYP24A1 (cytochrome P450 family 24 subfamily A member 1)
- FNDC3B (fibronectin type III domain containing 3B)
- GAPDH (glyceraldehyde-3-phosphate dehydrogenase)
- TXNRD1 (thioredoxin reductase 1)
- NAMPT (nicotinamide phosphoribosyltransferase)
- PDE10A (phosphodiesterase 10A)
- MT2A (metallothionein 2A)
- DDX60L (DExD/H-box 60 like)
- SPTBN1 (spectrin beta, non-erythrocytic 1)
- PARP14 (poly(ADP-ribose) polymerase family member 14)
- FTL (ferritin light chain)
- DGKD (diacylglycerol kinase delta)
- RIGI (RNA sensor RIG-I)
- SPAG9 (sperm associated antigen 9)
- SOD2 (superoxide dismutase 2)
- RNF213 (ring finger protein 213)
- NCOA7 (nuclear receptor coactivator 7)
- MT1X (metallothionein 1X)
- AKR1C2 (aldo-keto reductase family 1 member C2)
- EIF2AK2 (eukaryotic translation initiation factor 2 alpha kinase 2)
- OSMR (oncostatin M receptor)
- TOP2A (DNA topoisomerase II alpha)
- NPM1 (nucleophosmin 1)
- ASPH (aspartate beta-hydroxylase)
- ALDH1A1 (aldehyde dehydrogenase 1 family member A1)
- PNPT1 (polyribonucleotide nucleotidyltransferase 1)
- HIF1A (hypoxia inducible factor 1 subunit alpha)
- USP3 (ubiquitin specific peptidase 3)
- PTPRJ (protein tyrosine phosphatase receptor type J)
- PAPPA (pappalysin 1)
- RPS2 (ribosomal protein S2)
- COXFA4L3 (cytochrome c oxidase associated subunit FA4L3)
- FAM107B (family with sequence similarity 107 member B)
- PLSCR1 (phospholipid scramblase 1)
- HNRNPA2B1 (heterogeneous nuclear ribonucleoprotein A2/B1)
- IGFBP4 (insulin like growth factor binding protein 4)
- ITGB1 (integrin subunit beta 1)
- ERO1A (endoplasmic reticulum oxidoreductase 1 alpha)
- EREG (epiregulin)
- AGFG1 (ArfGAP with FG repeats 1)
- GPRIN3 (GPRIN family member 3)
- BIRC6 (baculoviral IAP repeat containing 6)
- TMSB10 (thymosin beta 10)
- EIF4G2 (eukaryotic translation initiation factor 4 gamma 2)
- BIRC3 (baculoviral IAP repeat containing 3)
- FGD6 (FYVE, RhoGEF and PH domain containing 6)
- BASP1 (brain abundant membrane attached signal protein 1)
- BIRC2 (baculoviral IAP repeat containing 2)
- ITGA2 (integrin subunit alpha 2)
- ROBO1 (roundabout guidance receptor 1)
- NRIP1 (nuclear receptor interacting protein 1)
- CMIP (c-Maf inducing protein)
- SLC25A37 (solute carrier family 25 member 37)
- EXT1 (exostosin glycosyltransferase 1)
- AOPEP (aminopeptidase O (putative))
- ARL5B (ARF like GTPase 5B)
- MYO1B (myosin IB)
- VEZT (vezatin, adherens junctions transmembrane protein)
- BMAL2 (basic helix-loop-helix ARNT like 2)
- IFIH1 (interferon induced with helicase C domain 1)
- MAP3K2 (mitogen-activated protein kinase kinase kinase 2)
- YBX3 (Y-box binding protein 3)
- NRP1 (neuropilin 1)
- CSGALNACT1 (chondroitin sulfate N-acetylgalactosaminyltransferase 1)
- RPL19 (ribosomal protein L19)
- PGK1 (phosphoglycerate kinase 1)
- JAK1 (Janus kinase 1)
- KIAA1217 (KIAA1217)
- PNRC1 (proline rich nuclear receptor coactivator 1)
- UBC (ubiquitin C)
- NAP1L1 (nucleosome assembly protein 1 like 1)
- PTBP3 (polypyrimidine tract binding protein 3)
- TGFBI (transforming growth factor beta induced)
- TKT (transketolase)
- TGM2 (transglutaminase 2)
- UBR5 (ubiquitin protein ligase E3 component n-recognin 5)
- RNF24 (ring finger protein 24)
- TM4SF1 (transmembrane 4 L six family member 1)
- CA8 (carbonic anhydrase 8 (inactive))
- IFI6 (interferon alpha inducible protein 6)
- RICTOR (RPTOR independent companion of MTOR complex 2)
- KCTD9 (potassium channel tetramerization domain containing 9)
- EVA1C (eva-1 homolog C)
- PMP22 (peripheral myelin protein 22)
- ANLN (anillin, actin binding protein)
- RPL32 (ribosomal protein L32)
- AKR1B1 (aldo-keto reductase family 1 member B)
- ECT2 (epithelial cell transforming 2)
- HERC5 (HECT and RLD domain containing E3 ubiquitin protein ligase 5)
- RPL23 (ribosomal protein L23)
- RPLP1 (ribosomal protein lateral stalk subunit P1)
- TRIM56 (tripartite motif containing 56)
- PTGR1 (prostaglandin reductase 1)
- PLOD2 (procollagen-lysine,2-oxoglutarate 5-dioxygenase 2)
